Perturbed factor: TOP2A (DataSet_03_276)
Species: Homo sapiens
Database: KnockTF
Method: differential expression after knockdown or knockout of a transcription factor or cofactor; direction is not given

Most changed genes, in the source's order (500):
NELL2 CLIC3 CHAC1 IFI6 FGF13 PRRG1 HMCN1 NIPSNAP3A BLNK H4C8 SHPRH BPGM ZBTB41 LOC389765 DNAJB14 IFI44 ANKRA2 AGR3 IFI44L H2BC4 ESF1 AKR1C3 SAMD9 SNX16 SCUBE2
NR1D2 FLNA ZBTB6 TRIM16 MBOAT1 NCEH1 GPNMB FOXA1 PSAT1 CCR3 PSENEN NFKBIZ H2AC6 RB1CC1 HINT3 TMEM69 HSPBAP1 PNRC2 APOD ENPP5 HPDL FICD ZBTB34 CA2 EID2B
SGMS1 MAP3K12 TXNDC16 CENPE ID2 KIF18A CCL26 PPIL4 BST2 SLC4A3 TRIM23 VAV3 WASHC4 SLC7A11 PCK2 H2AC17 EFCAB7 H3C6 MTA2 HIBCH ZNF750 WASF1 ZNF165 TFF3 GRB14
ATG4C MANSC1 ZYX KAT2B SGPP1 PSMB8 GRAMD1C ASCL1 SLC39A7 UAP1 SNX4 DNAJC3 DDIT4 HACE1 CALCR CTHRC1 H3C2 H4C5 SLC1A5 EMILIN3 MATR3 FRAT1 OSCP1 CBS DYNLRB2
ERC2 PIBF1 GCA HOXC6 PKIB MORN5 SEC24B YPEL3 POLR3GL PMAIP1 PCP4 AMOTL2 FAM76B H2BC17 CDC23 NLRP13 PNOC ARID4A SLC68A1 CXCR4 SYBU UGT2B15 IFT74 NEBL ARMCX1
RAVER1 SGO2 H1-2 G2E3 PANK1 TFAP2D OR1A1 CHIC2 IMMP1L TOB2 INSIG2 PNPLA8 LRP8 KLK6 BNIP3L DDX60 STC2 SPINK7 POC1B MMP9 ORC1 CDCA7L CS LINC01551 CCNG2
SECISBP2L LAD1 CALB2 WDR47 ZNF273 SHCBP1 NUCB2 ACADM CT62 MUCL1 SLC7A5 MAGT1 SAMTOR YPEL2 FNBP1L TMEM128 CHD5 EVPL TLE2 ATRX GZMM TPK1 SOCS5 GLCE SCAMP1
IPO4 ZNF385A GAS8-AS1 KPNA5 FOXJ1 PXN ADAM2 BKGD WDSUB1 STT3A COL3A1 CENPQ UBE2E2 SCOC IFIT3 LOC100133315 NANOS1 NKAIN1 OSGEPL1 JDP2 GDAP1 TCF15 EN2 SVBP PCSK2
SRSF6 DRC10 THAP10 CCDC126 KCNK5 TNFRSF21 DLGAP5 SULF1 AQP5 ETFRF1 RECQL GYS1 ST20-AS1 PCDHB16 TOPORS PIAS1 CHD1 PMM2 RNASEL DEPDC1B RWDD3 FBXL6 ZNF184 SLC2A10 CTSE
H2AC8 CASKIN2 C1D CPOX TOP2A EGR2 LMNB2 ETNK1 NRSN1 CMPK2 OPN1SW DFFB ITGA3 GPN3 RPL39L CYP4B1 SMPDL3A CTF1 CAV1 SLC26A6 UBA3 SACM1L NUF2 APOBEC3B SAT1
COMMD8 PEX13 PROC MRPL44 ZNF565 TTK MBIP BAX CETN3 LYPLA1 NMI CASP7 RPAP3 ZNF267 ZFAND1 SPAST MARCKS IGF1R KLHL24 IL3 STK38L GIMAP2 SH3BGRL DARS2 RLN2
KHDC1 NDRG4 PTGR2 VSIG10 SKIC3 ABHD8 SCP2 SUPT6H SLC22A12 CRIM1 TMEM45A RRM2B CCL11 SPDYA PYCR1 PUS1 MAP3K14 CLK4 TTC14 CD55 DNM1 FAM186B IL25 EXOC1 LMO2
ZNF266 AHRR LOC100129935 GBP2 TMEM151A MUC16 MED4 TPTE YARS1 IGFBP3 CTBS OR10H2 HIGD1A GARS1 KRT81 KBTBD4 PRDX5 TRIM13 RAI14 BCAS1 BBS12 YIPF5 GCNT1 KRCC1 TGIF2
TIGD2 TRIM17 USP43 TIPARP SPA17 C2orf76 MINPP1 DSPP PLVAP LYSMD3 LOC100129550 WWP1 ADAD2 PROS1 RIN1 SNX8 LYPD5 SAXO6 CCDC77 GBP3 ANG CCDC86 TUBD1 GDAP1L1 SOHLH2
TMC1 ZNF432 ZNF675 SNRNP27 ATP2B1 SEC31B EGR1 POLQ FMO4 SDCBP FHL2 CEP57 FBXO8 CRNKL1 CACNA1H VWF AARS1 ZNF680 BAZ2B ABCA12 SUDS3 POFUT4 SLC19A2 RTN4RL1 FABP2
FAM114A2 METTL4 NUDT12 PLS1 RNF146 ZDHHC13 PHOSPHO2 PRSS27 ARRDC4 FBXW4P1 KCNK12 TSKU GPR160 ZNF823 FUT1 PRPF8 RPP25 CRISP3 ZNF644 ZNF253 EYA2 CCDC78 RRS1 ZBTB11 FBXO6
ABCB7 FANCL CDK18 DBIL5P BACE2 ZC3H18 XAGE2 LOC100289230 PLCD4 JUP ABCC2 TMTC2 ANKRD12 TNFSF9 MIX23 GPR137B ITGA5 LYPD6B PPP3CB CNTD1 CYP2J2 IRAK1 RAB2B SPPL2A SIDT1
FLII GEMIN5 RAB23 CDX2 EIF3E NFKB1 VPS4B OMA1 PADI3 SLC35A5 ENC1 BMP3 LPIN3 ADD3 CWC22 SCMH1 DAG1 ZNF83 PKDCC ZNF45 CNOT12 TGFBI DENND1B GDPD1 C12orf56
TNFSF10 PIGV RASAL3 ZSWIM4 DYNC2LI1 ZNF468 DRAM2 CLEC14A ELL3 FBXO5 SCML1 SAMD13 GPC6 HSDL1 LCP1 CLGN DAZL NLE1 TMEM150C DHX33 SENP7 SLC35F2 WBP4 FJX1 STEEP1
DAPK3 MYBL2 KLKB1 AUH DEPDC1 PLPP3 MAP3K10 STRN4 SIT1 C17orf100 PHF3 NECAB1 ZNF600 MITD1 GPR87 NKAPP1 CENPK CEBPG FAM174A LSM5 WNT10B CRIPT CPE CKS2 SERPINA12
